# oxolinic acid-2266

Organism: Homo sapiens
Source: Harmonizome dataset CMAP Signatures of Differentially Expressed Genes for Small Molecules
Set type: small molecule perturbation
Association: gene-small molecule associations by differential expression of gene following small molecule perturbation
Measurement: gene expression by microarray

Increased expression (96):
HSPB6, BCAT1, DNAAF11, CTSZ, CD300A, PDLIM4, FGFR1, MAPK8IP3, MINK1, DGCR5, HFE, AGER, ACBD4, DMBT1, CALCR, RS1, TCF25, ATF7, GRM8, CCL19, FCGR1BP, TENT5C, CSF1, PCDHB17P, PTPN11,
FBXO40, HOXB3, ETV7, PAX9, PI4K2A, EXOSC1, LAPTM5, TCL6, CCNK, GSK3A, INO80D, RGS12, DLC1, ASMT, STAT2, VPS45, ZNF175, GRIN2C, HSD3B1, H2BC14, GABRA2, MTSS2, KCNJ1, CACNA1D, PRKCI,
IRAK3, PAK6, ATN1, GAS7, PBX2, SEMA3G, DNAI2, MEG3, MLANA, B3GAT1, HOXC5, PCK1, TPMT, CYLD, BMP10, DTX3, CPQ, TNFRSF13B, STEAP4, CTNNA1, CD58, CD101, HCG4, LRCH4, CNTLN,
TEX15, ETV5, LRRC75B, NRP1, CRMP1, HLA-DPA1, ASAP3, RIN3, PAX2, HMGN5, PRSS12, MAB21L1, KIF5A, CDH11, MEF2D, ARHGAP28, EIF3F, KSR1, PCBP3, PDK4, RBFOX1

Decreased expression (98):
A1CF, ABHD17B, ACADS, ACTN4, ADAP2, ALG12, ALKBH4, ALPK1, ANKFY1, ANXA1, ARRB2, BCORL1, C22orf46P, C5AR2, C6orf47, CBL, CD82, CEBPZ, CLCF1, CLSTN2, CNR2, CRELD1, DGAT1, DIXDC1, DNAJA4,
DNMT3A, DOK1, F2R, FGD1, FOXN2, GABRR2, GLRA1, GNA14, GNG4, GPATCH2L, GPR143, GRB7, GTF2H3, GUSBP3, H2AC13, H2AC18, HIRA, IKBKE, IMPACT, INCENP, IPO8, KCTD7, KLHL21, LIF, LINC03124,
LMNB1, LYPD3, MBTD1, METTL8, MINDY3, MSI1, MVD, NBEAL2, NFKBIL1, NKX3-2, NPTX1, NXPH4, OTUD3, PCSK7, PEX26, PHEX, PIGQ, PIM2, PITX2, PREX2, PRODH, PWP2, RAB3IL1, RARS1, RASSF1,
RCBTB2, RPL10L, RTL10, SCRN3, SEC61G, SFXN1, SKI, SNTA1, STARD3, STIM1, SUGP1, TBC1D2, TIMM50, TRIM21, TRMT2B, UBOX5, UBQLN4, WDR62, ZBED1, ZNF227, ZNF329, ZNF573, ZNF611
